CPC017 A549 6H-chlorthalidone-10.0
Homo sapiens, Enrichr library LINCS L1000 Chem Pert

Set type: genes differentially expressed after treatment with a drug or compound
Resource: https://clue.io/

Up-regulated or higher (87):
TM4SF1, PHKA1, PPP6R1, DBI, COPS7B, HAVCR1, NRP1, MEIS3P1, CPNE6, IL16, SFRP1, KCNJ16, IL5RA, CALCRL, HUS1, NR4A2, GABPB1, CAPRIN1, CDKL3, PTPN13, JUN, CPOX, PCNA, PTMA, DTNA,
SYNRG, MT1G, NCR3, FBXO24, ATXN10, ADRA1A, ALOX5AP, COLGALT2, IGHM, MTMR7, ZFAND5, DNMT1, CCND2, NPHP4, ITGB1BP1, TM9SF1, UBR7, SMC3, MARS1, ARHGEF18, MPP3, ICAM2, DUSP6, ENSA, FGFR3,
EDEM1, ACAA2, COPS8, ABCF2, NBR1, TANC2, KDM4A, IRAK3, SHTN1, FBXO9, ARID4B, ITGA2B, TALDO1, HUNK, ITGA10, CEND1, IL22RA1, GLUL, TBC1D1, IFT81, PPID, PPFIBP2, NAP1L1, LSM14A, IQCH,
CDH3, KNG1, PRPSAP2, MAP2K2, ETS1, ALDH7A1, LRPAP1, IFNA2, IGHMBP2, KDM5B, INO80B, MAP7D1

Down-regulated or lower (46):
AAK1, ABHD5, ADGRB1, AKR1C1, AKT3, AMZ2, APOC4, ARHGAP25, ASGR2, ASMT, ATP2A3, ATP4A, ATP6V0E1, B3GALT1, BAHD1, BIN1, CACNA1I, CACNG4, CAPRIN2, CASKIN2, CASP10, CCDC92, CDC42, CENPN, CHCHD7,
CHIC2, CIB2, CLDN7, DKK3, DLG3, DNAH17, DNAJC4, DPYD, EEF1D, FAM120A, FUBP1, GATA3, GOLGA1, HADHA, HEG1, PGRMC1, RACK1, SEC61A2, SGF29, SLC25A16, SNTB2
